Organism: Homo sapiens
Source: Harmonizome dataset LINCS L1000 CMAP Chemical Perturbation Consensus Signatures
Set type: small molecule perturbation
Association: gene-small molecule associations by differential expression of gene following small molecule perturbation
Measurement: gene expression by L1000 assay

Increased expression (272):
EXT1 VAC14 NRBP1 KCNJ10 STK10 CDHR5 ACVRL1 EFCC1 CST5 CELSR3 ZYX SMR3A LRTM1 LAMC3 LHCGR TBC1D29P SCN8A PRR15L ATP8A2 CNOT6 ZBTB24 TEAD4 FKBP1A GRM7 GPR15
TELO2 KCNIP1 SHC3 NBEAL2 UBTF FRMPD1 RPUSD2 GPC5 SPRY4 SIGLEC1 SURF2 CYP11A1 UFM1 ADAM11 CPNE6 HNRNPH1 PRPF3 ARMC7 GNG12 NCDN EPHB4 MCPH1 POLR3G GRID2 ALLC
ATG3 ADAM23 PLEKHO1 MAP3K9 IMPDH1 MSN LPO SH2D3A STRN4 DOCK6 MAPK8IP1 NAPA FOXD2 FBXW2 HSD11B2 MCL1 SSTR1 CDH13 FBXO38 TPI1 SIN3B DDX41 TXNL4B ARHGEF3 EFNA2
GRIA1 ARAP3 NPC1L1 SSTR3 OCM2 LRRC8D H2BC17 GRPR PLXNA2 ETV4 MGLL GDAP1 GSC2 HOXD1 CAPN15 BTBD18 SOX18 RASSF1 PLXNB3 EMD GHRH U2AF2 FOXL2 INSL3 CHRNA4
MUC7 CALM3 FGF4 CCNJL PDPR HNRNPAB MTSS2 PTPRG ABLIM3 UNG MAP3K12 TUBG2 CDC42EP1 ERI3 CACNG4 SUPT6H VENTXP1 PCDHGC3 KRTAP2-4 SLC2A4RG LHX2 SUGP1 BDNF MLN RLBP1
FBXO24 BFSP2 DPPA4 PRKACA BCAT1 SLC26A6 DENND2A ITPRID2 NOX3 TNFRSF8 RGR PTGER1 HTR1A DUS2 APOBR DOHH DHODH HCN4 ZNF480 DDX19A FDXR GABBR2 ATXN1 ATXN3L CAMSAP2
TPRA1 LINC00588 COG4 FOXH1 SYMPK NPBWR2 PSMF1 TNS3 FLNA LGALS13 ATF6B COL4A2 GJB4 SLC4A10 CBX4 UBAP2L EPHB1 HAUS7 DOT1L TNP2 IFNA1 SH3BP4 BAX GUCY2C MCHR1
HSD3B1 EDF1 NDST1 PRKCE MPZ GLP2R TMEM39B TRIM14 MICAL1 POLR2E CARD10 MLLT1 GPR31 COQ6 CAMK1G FANCE ESRRB OR2C1 PPDPF WIZ PFKFB4 ENG FKRP INVS WWC1
SPTBN5 AGFG2 POLRMT C2CD3 DGKZ NEUROG2 ZXDB CHAF1A MYO9B ABCA3 SHMT1 H2BC5 PCYT1A FXYD5 ZNF682 CA5BP1 PCDH1 ATRNL1 RIC3 CABP5 VPS53 CABIN1 R3HCC1L ZP2 GGTLC1
SLC25A42 KCNA1 MAP3K11 KCNK12 GOLGA1 H3-4 NCOR1 MC5R CD44 NECTIN1 SLC16A2 TSSK2 DSC1 SUPV3L1 KISS1 ZNF544 GSK3A VPS39 REEP4 ZNF221 HIF1AN MMP24 TESK1 FXYD7 MTERF4
WDR74 SH3TC2 FBXL6 PPP2R3B SLC35F6 HTN3 ABCC8 ARSA PNPLA6 HNRNPU TGFB1I1 PCNX1 GNRH2 SLC4A3 GDF3 IL9 FSHR C6orf15 LINC03124 NKAIN1 L1CAM AP2M1

Decreased expression (205):
GALNT1, COQ3, SOD2, USP20, CCL17, LMBRD1, S100P, BBOF1, TNFAIP6, RPS29, INTS6, KLF9, SLA, MAP3K8, RAB13, SNCAIP, CRYAB, RRAGD, SPA17, UGGT2, GPX7, KIT, ALOX5AP, TMEM131L, ALOX15,
ZNF430, PDS5B, CAT, RLIG1, BCKDHB, RAP2A, EXTL2, BRAF, MPHOSPH10, SPP1, NUDT4, MMP9, TRIM13, ARL3, RPL34, UFL1, CDK8, SLC37A1, TMEM135, MAP9, ANXA11, TNFAIP8, LRRC15, ALX1, MTERF1,
PRRX2, CTSK, IQCK, UPK1A, CEP104, HECTD4, MYCL, SCN3A, COPZ2, GPR183, MANF, CPD, DYNC2LI1, SERPINF1, COMP, CROT, SIK2, ZBTB16, DRC9, SCRG1, LIN7A, ANKMY2, IFT74, ZBTB43, TMEM242,
INTS3, NFAT5, FAM171A1, KCNA5, ZNF143, FBXL2, TNFAIP3, COCH, ABRAXAS2, USP14, ATP7A, RBL2, ENPP1, SPX, NME5, PBRM1, NRN1, CPE, TMBIM1, PRSS23, CTBS, HOXA1, PRRG4, RARRES1, BCL2L11,
ZNF43, DNAH7, F13A1, TCEAL9, TTC33, BTBD1, GCNT1, CFAP69, STEAP1, PIK3R1, KLHL27, WTAP, TLR1, RFX3, ZNF91, ZNF124, UBL3, ITGBL1, SC5D, MALT1, MIR124-1HG, DUSP22, TRAK2, SASH1, HEBP2,
ATP7B, LDAF1, SNAPC1, PDE10A, ADRB3, IL4R, FOXJ1, WDR19, NEK11, ADAM9, FAM149A, DLGAP1, TACSTD2, UPF3A, WNT2, UBE4B, TRIT1, DNAI7, LETMD1, TMF1, MADCAM1, MS4A5, FKBP14, IL7, TMEM260,
RHCE, TMEM231, EFHC2, CUL2, TMEM106B, MCF2L, RCN2, PRPF18, TMEM45A, P4HA1, NFKBIA, MITF, RPL9, STX12, PSMA7, TCF4, MFAP3, RAB27A, C3AR1, RHAG, FPR1, BEX3, PLBD1, SLC39A6, GRAMD1C,
ZNF277, CHMP2B, ARL1, SNX3, ZC2HC1C, LTBP1, RABGAP1L, NT5C2, PLCXD1, BMERB1, NUDT9, MR1, CDH22, CEP290, ING3, IFT81, GALNT12, ALOX5, ABHD18, TENT5A, CFAP45, SATB1, LTF, SLC25A40, UAP1,
H6PD, CEP162, GSTO1, BECN1, ADCY8

Gene set: BRD-K71563254
